C14orf28
Homo sapiens, CM4AI KOLF21J CRISPRi Gene Perturbation Atlas, Harmonizome

Up-regulated genes (235):
IL37, TOPAZ1, BDKRB2, CXCR5, DDX21, FAM194C, FBXL8, CCDC88C, TIE1, MYBL2, MICU3, CYTH4, HLA-DOB, SERF1A, C1QTNF12, SLC6A2, ADAMTSL4, INHBB, SLC31A2, SLC16A8, ZNF705D, CDH5, RSPH4A, F5, STKLD1,
IZUMO4, NT5DC4, ELOVL3, CDH2, GARIN1A, SRARP, CACNA1S, GOLGA8H, SRGN, HCLS1, SCN10A, OAZ2, DMRT1, OLIG3, RETREG1, FRMD5, GRIN1, OIT3, AGR2, HDC, KIF26B, ZNF184, MUC5AC, GGTA1, TRAPPC14,
WNT16, IHO1, CNGA4, COL5A3, SLC2A7, MYL5, MFAP4, GTSF1, ATRAID, GCOM1, CD93, CBY2, KIF14, LEP, KLF1, S100G, ANKRD24, CD248, AQP1, LRTM3, TFAP2A, TTC24, CALHM5, TCF15, KCNS1,
HMGCS1, DLL4, TRMT10A, STPG2, KCNIP1, PPP1R3G, GZMM, KLK11, ISL2, SDS, NPM2, FAM47E, CDSN, SPINT3, MAPK3, ABHD1, MT1A, ZNF883, CIMAP1D, OR52E5, MUSK, NMUR1, DCUN1D4, PEX12, TBCE,
GRAP2, TPO, TBC1D21, TMEM235, AOC1, GOLGA6L2, SACK1A, DUSP29, SOWAHD, C1orf167, MYCBP, KLHDC1, TEN1, ZBED8, AMH, POP7, NPM3, TNFSF12, CLRN1, SEPTIN14, DPCD, CFI, PCDHA8, SWI5, PDE1B,
CYP2E1, FCHO2, DZIP3, NSUN2, GNMT, IL11, PSMB2, CXorf58, THTPA, SSC5D, MROH9, TM4SF20, C7orf57, PRDM15, WNT9B, TMPRSS4, PIRT, NLRP9, MST1R, RIN2, ZSWIM2, TRIM15, CCL25, GBX1, PTPN20,
PHF3, LPA, GBA3, RTP3, PTGS1, FOXN4, CD300E, MEIKIN, INSRR, OVGP1, GP1BA, TTLL1, TSHZ1, AKAP5, BSND, PADI6, SIGLEC5, BCL2A1, SPINK9, SMPD2, TEX53, AK6, SLC25A41, NTSR1, CD1D,
CRYBB2, ECT2L, RTN4RL1, COX4I2, FUOM, NANOGNB, GNAT3, CXCR4, RAB7B, SLC6A17, POU4F1, CSAG1, RERGL, SDSL, CNGB1, CPED1, FAM163A, SLC28A2, DNAH2, ZMYND12, DOK2, SLIRP, MAGEA12, BTG4, SCN4A,
HKDC1, PLEKHS1, ITGA10, FOLR1, ACTA1, SGCG, RGS4, CTSS, TCAP, PCDHA2, STMN4, CPA2, CDH17, CHRM4, MARCOL, CHIT1, MFF, GNG8, TDO2, CIB4, ZPLD1, TBXA2R, PNMA5, PEX16, GATA1,
SDCBP2, CFAP100, KRT80, FBN3, PLEKHG7, SLC10A5, FANCI, TMEM191B, CCN5, LRRC25
